Genes Up-Regulated In Expression In Retina Of 9 Wk R6/2 HD Mice GSE3634
Homo sapiens, Enrichr library HDSigDB Human 2021

Study: GSE3634
Set type: gene signatures collected for Huntington's disease research
Resource: https://www.hdinhd.org/

Genes (27):
ABCA1, AKR1B10, AKR1B15, ALDOC, ALPK2, ATP6V1D, BUB1B, C1QL3, CLEC2D, CLPB, CSF3, DNAJC15, ELOVL2, GFAP, GLO1, IRGM, NES, PTER, SOSTDC1, SSR4, STAT3, SYNCRIP, TAP2, TRDN, TTYH2,
WDR75, WWOX
